Organism: Homo sapiens
Source: Enrichr library L1000 Kinase and GPCR Perturbations
Set type: genes differentially expressed after knockdown, knockout, mutation or overexpression of the named gene
Resource: https://clue.io/

Up-regulated or higher (299):
AAGAB, ABCB9, ACR, ADAM30, AFF2, AJAP1, AKAP1, AKAP4, ANKMY1, ANKRD12, ARHGAP28, ARMC9, ARMCX4, ARSD, ASCL3, ASIC3, ASMTL-AS1, ATP1B4, B3GALT5, BMP8B, BTN2A3P, BTRC, CA5A, CAPN10, CAPN11,
CASP9, CASS4, CBLIF, CCDC70, CCDC82, CCT6B, CD2AP, CDADC1, CDH20, CDK12, CDKN2A-AS1, CDX4, CEP162, CERNA1, CFAP43, CFAP46, CHRNE, CNDP2, COL19A1, CRABP2, CRACDL, CRYGA, CT62, CTSK, CYLC2,
DDO, DGCR8, DIAPH2-AS1, DKFZP434C153, DMPK, DNAJC16, DNAJC28, DTNB, EEA1, EIF5, ELK4, EPB41L5, EPM2A, ERC2-IT1, ERICH1, EXOG, FAM204A, FAM90A1, FASLG, FBXW10B, FCGR1A, FFAR3, FLJ11292, FLJ20712, FMO6P,
FNDC8, FOXD2, FOXE3, FRAS1, FSCN2, GDF11, GFOD3P, GIPR, GLRA1, GM2A, GNAS, GNAT1, GOLGA6A, GPR135, GPR50, GPR63, GRIP1, GRK4, GRM1, GSTK1, GUCY2F, H2AC15, H2BC3, H3C12, H4C6,
HABP4, HCRT, HHLA2, HIF1AN, HOXA6, HOXD9, HPS1, HR44, HRH4, INPP4A, INTS1, IQCK, IRGC, KCNAB3, KCNC2, KCNC4, KCNH1, KCNJ3, KIAA0087, KIAA0509, KIR3DL1, KIR3DL3, KIR3DS1, KIRREL1, KLRA1P,
KNL1, KPNA6, LBX1, LCOR, LGALS13, LLPH, LOC100129648, LOC100130354, LOC220077, LOC647070, LPAL2, LRIT1, LRRC1, LZTS1, MAGEA8, MAGEC2, MAU2, MECP2, MFAP3L, MIA2, MIP, MLLT10, MPIG6B, MRPL41, MRPS12,
MST1L, MSTN, MTMR10, MTNR1B, MUSK, MYEF2, MYO15A, NFYA, NPHP4, NPHS1, NPY2R, NR2C2, OPRD1, OPRM1, OR10H2, OR1G1, OR2B2, OR2B6, OR7C1, OR7E156P, OTOF, OTUB1, PARP11, PAX2, PCDHGA9,
PCYT1A, PDPK1, PDZD7, PIAS2, PIGQ, PKDREJ, PLA2R1, PLEKHH3, POFUT2, POU6F2, PPP1R3A, PPP4R4, PRDM10, PRDM9, PRKACA, PRKACG, PRO2964, PRX, PSMD9, PVT1, PYGO1, RAVER2, RBM6, RBMXL2, RBMY2FP,
RERE, RERGL, RNF17, ROGDI, RPL10, RPL13A, RPL23, RPL30, RPL35, RPP38, RPS2P45, RPS8, RRAGB, RRH, S1PR5, SBNO1, SCAND2P, SDC1, SENP5, SEPTIN4, SETD4, SHCBP1L, SIPA1L3, SIX5, SLC2A4,
SLC4A5, SLC5A4, SLC66A3, SMAD5-AS1, SMAD6, SMG7-AS1, SNTB2, SNX13, SOCS7, SPAM1, SPATA1, STIM1, SYN3, TACR1, TACR3, TAF6L, TAP2, TAS2R13, TAS2R4, TAS2R8, TBX1, TECTA, TEF, TEX13A, TEX15,
TEX41, TIAL1, TLL2, TMC7, TMEM223, TMEM8B, TNP2, TP53AIP1, TPT1, TRAFD1, TRIM48, TRIM62, TRMT61B, TRPC3, TRPC7, TSKS, TSSK2, TTC12, TTC21B, TTTY2, TUBB1, TXNRD2, UBQLN3, UBXN4, UCP1,
ULK4, UNC93A, USP2, USP29, VAV2, VPS53, VSX1, WNT6, XCR1, XYLB, YY2, ZBTB48, ZCWPW1, ZNF10, ZNF174, ZNF280B, ZNF287, ZNF335, ZNF460, ZNF507, ZNF614, ZNF771, ZNF839, ZSCAN32

Down-regulated or lower (300):
AARS1 ABCB8 ABCC9 ABCD3 ABR ACTG1 ADARB2 ADD1 ADRB3 AFAP1 AKAP8L ALG12 ALKBH4 ANKH ANP32B ANP32CP AP4S1 ARHGAP1 ARPC1B ASIC2 ATOH1 ATP5MC2 ATP5PD ATP8B3 ATXN3
B4GALT7 BAIAP2L2 BARD1 BCAN BCO1 BEGAIN BMAL1 BTC BTNL2 BUB1 C1orf35 C1QL1 CA14 CACNA1I CACNB1 CACNG2 CALU CASKIN2 CBL CCDC144A CCNI CCZ1 CD101 CDK5RAP2 CDKL5
CEBPB CEP170 CEP295 CEP85 CFAP70 CGREF1 CHAT CHCHD3 CHD9 CHEK2 CIB2 CINP CLDND1 CNGB1 CREB3L1 CRHR1 CRHR2 CSPG5 CSTF2 CTDSP2 CYP20A1 DCC DDX24 DDX39A DDX42
DDX51 DHODH DMC1 DNAH17 DNAJB6 DNAJC9 DRD2 DSN1 DTX3 EEF1A2 EIF2D ELP6 ENGASE EPHA1 ERG28 ERN2 EXOSC8 F2RL3 FHIP2B FKBP15 FLCN FZR1 GDAP1L1 GDF5 GFM1
GJA8 GJB4 GNB3 GNPDA1 GOSR1 GP6 GPN1 GPR75 GRPR GSTT4 GTPBP1 GTPBP8 HACL2 HFE HNF4A HOOK2 HOXC5 HPSE2 HS3ST3B1 IHH IL9R INKA2 INTS7 IQSEC2 KCNJ5
KIAA0408 KIAA0586 KIF11 KIF15 KIF25 KIF2C KLHL25 KLK13 KLK14 KLK15 KLK3 KPNA3 KRIT1 LLGL1 LOC100287483 LOC57399 LRAT LRRC37BP1 MAGOH2P MARS1 MED16 MED25 MIF MKRN2 MNAT1
MRPS16 MSH3 MUC5AC MXD3 NAGA NCAPH2 NCKIPSD NDUFA5 NDUFA6 NENF NHP2 NLGN4Y NOL12 NPHP1 NPTXR NUP188 NUP205 OBP2A OR1E1 OR7C2 OTUD7B P2RX2 PARP1 PARP4 PART1
PCBD1 PCDHGA1 PCDHGB5 PCNA PCYT1B PDE1C PDLIM4 PHB2 PIMREG PKMYT1 PLA2G4A PLCB2 PLCH1 PLD2 PLOD3 PML PNP POLG POLR2I PPARD PPIF PPP2R5E PPP6R1 PRDM14 PRKAA2
PSMA7 PTGES3 R3HCC1 RAB1B RAB33B RAB3B RAB8A RALA RALGPS2 RBP3 RDH8 REEP2 REEP4 RFX3 RHOG RIMS2 RIN3 RMND5B RND2 RPA1 RPL28 RPL36 RPN1 RPSA RTCB
S100A5 SAFB SAP18 SAP30BP SART3 SCAP SCML2 SCN5A SEC24D SEMA6B SETDB1 SF3A1 SHC3 SLC15A1 SLC25A6 SLC4A1AP SMC2 SMG5 SNRNP200 SNRNP27 SORBS3 SPAG5 SPINT3 SSUH2 SYT2
TAAR5 TAB2 TAF1A TAF4 TBCD TBL2 TERF2IP TEX264 TFIP11 TGM5 TIMM9 TLX1 TMCO1 TMEM151B TMEM214 TMEM94 TMSB4Y TNFRSF10D TPSD1 TRIB3 TTC39A TTC4 TUBA3D TUBB7P TUBGCP3
TYW1 UBASH3A UBE2M UBR7 UBTF USH2A USP12 USP53 UTF1 UTP25 VENTX VHL VPS11 WDR62 WDTC1 YIPF4 YY1AP1 ZBTB7C ZFR2 ZFTA ZMYM3 ZNF197 ZNF286A ZNF80 ZP2

Gene list: IKBKE knockdown 96h MCF7
